Organism: Rattus norvegicus
Source: Enrichr library DrugMatrix
Set type: genes differentially expressed in rat or human cells and tissues after a compound
Resource: https://ntp.niehs.nih.gov/drugmatrix/

Up-regulated or higher (329):
Abcb6, Acaa2, Acadl, Acads, Actn2, Adam15, Adamtsl4, Adi1, Adra1b, Ak3, Akr1a1, Aldh6a1, Anapc5, Anp32a, Anp32e, Anxa5, Ap1s2, Ap2m1, Arf4, Arf5, Arid2, Arl2bp, Arl8b, Arrdc2, Atad1,
Atp5f1c, Atp5f1d, Atp5mc1, Atp5mc2, Atp5mc3, Atp5pb, Atp5po, Atp6v1f, Babam1, Bach1, Bag3, Baiap2, Banf1, Bckdhb, Bfar, Bri3, Btbd1, Bzw1, Bzw2, C10h17orf58, C19h1orf198, C1qbp, Calm2, Canx, Capn15,
Cavin3, Ccnd2, Cd36, Cd48, Cd63, Cd74, Cdkn1a, Chrna1, Chst10, Cidea, Cisd1, Clic2, Clic4, Clns1a, Clu, Coa5, Col4a1, Col6a1, Coq7, Cox15, Cox5a, Cox6a2, Cpt1a, Cs, Csrp1,
Csrp3, Ctbp1, Ctsd, Cyb5b, Cycs, Cyp4b1, Dab2ip, Dapk1, Decr1, Dram2, Dsp, Dusp7, Dync1li2, Ece1, Echs1, Ehd2, Ehd4, Eif4ebp1, Eif4g2, Eif5, Eif5b-ps1, Eln, Emc10, Emc3, Enc1,
Fermt2, Fgf1, Fh, Fhl1, Fitm2, Fkbp1a, Fkbp5, Foxa3, Fth1, Gabarap, Gadd45a, Gdi2, Glod5, Glul, Gnb1, Got2, Gpc1, Gpcpd1, Gpihbp1, Gstp1, Hadh, Hbs1l, Herpud1, Higd2a, Hmga2,
Hprt1, Hsbp1, Hspb6, Hspb7, Htra3, Id1, Id3, Idh3g, Ifngr1, Igfbp6, Immt, Itgb1, Itm2c, Ivns1abp, Kansl2, Kat2b, Kdelr1, Klc1, Klc4, Klf9, Kmt5a, Lamtor1, Lamtor2, Ldha, Ldhal1,
Ldhb, Lmcd1, LOC690109, Lrg1, Lsm14a, Lypla2, Macrod1, Maf1, Map2k1, Mapk8ip1, Mat2b, Mcl1, Mdh1, Mdh2, Mgat3, Mgp, Mlip, Mrfap1, Mrpl10, Mrpl16, Mrpl17, Mrps18b, Mrps5, Mtus1, Mylk3,
Mypn, Napa, Ndufa10l1, Ndufa5, Ndufaf8, Ndufb11, Ndufs2, Nek7, Nfe2l1, Nnt, Npm1, Nptn, Nr0b2, Oas1k, Opa1, Oxa1l, Pabir1, Park7, Pcyt1a, Pde4dip, Pdk1, Pdk2, Pdk4, Pdlim1, Pdrg1,
Pecam1, Pecr, Penk, Pfdn1, Pfkm, Pgk1, Pi16, Plekha1, Plekhb2, Plekhf1, Pln, Pnpla2, Pola2, Popdc2, Ppif, Ppp1r14c, Ppp2ca, Ppp2r1b, Prdx1, Prdx2, Prkag1, Prkar1a, Psma1, Psmc5, Psmd11,
Psmg1, Tep1, Ptgr1, Ptgr2, Ptp4a3, Ptpn11, Pts, Pttg1ip, Puf60, Pxdn, Pyroxd2, Rab11b, Rab29, Rab4a, Rack1, Ramp2, Rapgef5, Rcan2, Resf1, Rexo4, Rgs5, Rheb, Rhoa, Rhog, Rnasek,
Rnf10, Rnf5, Rpl10, Rpl10a, Rpl29, Rpl39, Rps8, Rraga, RT1-Da, Rtn1, Sdhd, Sec31a, Serf2, Sesn1, Sh3bgr, Shank3, Slc16a1, Slc25a20, Slc25a3, Slc25a4, Slc2a4, Slc6a8, Slc7a6, Smim7, Snx3,
Sod1, Sod2, Sorbs1, Xdh, Sox18, Spsb1, Srsf5, Ssr3, St3gal5, Stat3, Stmp1, Stx7, Sub1, Sult1a1, Sumo3, Swi5, Tacr1, Tagln2, Tbce, Tcp1, Tcp11l2, Tgm2, Thada, Timm23, Timp4,
Tjp1, Tle5, Tmed10, Tmem147, Tmem256, Tmod1, Tnfrsf12a, Tnfsf12, Tns1, Tpm4, Tpt1, Trappc6a, Tspan12, Txnip, Ube2l3, Ubqln4, Ucp2, Uqcc1, Uqcrc2, Vapb, Vegfb, Vim, Vps25, Vps51, Wbp1l,
Xirp1, Ybx3, Ypel3, Ywhag

Down-regulated or lower (271):
Abcc1, Abcf1, Acadm, Acadvl, Acat1, Acot13, Acsl3, Acta1, Acta2, Actr10, Acy1, Adora3, Afg3l2, Ahdc1, Aifm1, Akap17a, Akt1, Alas1, Ankrd9, Aoc3, Apoa1, Apoe, Atp1b1, Atp2b1, Atp5f1a,
Atp5mf, Atrx, Bag6, Bckdk, Bgn, Bmal1, Bola1, Bola3, Bpnt1, Btf3, Btg2, Card19, Cavin1, Ccng1, Ccnt2, Cerk, Chchd3, Chkb, Churc1, Cmbl, Cops6, Cops9, Cox17, Cox18, Cox7b,
Cox8b, Cpd, Cpne3, Cpt1b, Crat, Csde1, Ctsl, Cx3cl1, Cxxc5, Dars1, Dcph1, Dcxr, Ddx6, Depp1, Dhrs11, Dlat, Dnajc15, Dnpep, Doc2g, Dyrk2, EDG2, Eef1b2, Eif4e2, Emc2, Ephx2,
Eps8, Etfb, Fabp1, Fabp2, Fam120a, Fat1, Fblim1, Fbxl5, Fbxw5, Fhl2, Flna, Fos, Furin, G0s2, Galnt2, Gclm, Gda, Gja1, Gnao1, Grpel1, Hadhb, Hdac5, Hhatl, Hk1, Hnrnpk,
Hnrnpm, Hopx, Hrc, Hspa5, Hspa8, Hspe1, Ibsp, Igfbp5, Il6st, Inha, Inpp5a, Ints13, Irf2bpl, Itga7, Itgb1bp2, Ivd, Kank1, Kcna2, Klf4, Klf6, Kmt2b, Kti12, Lamp1, Larp4b, Ldb3,
Lix1l, Lmod2, Lrrc4b, Manf, Map3k12, Marcks, Mavs, Mcrip2, Mef2a, Miga2, Mmp15, Mpc1, Mrpl15, Mrpl18, Mrpl28, Mrpl41, Mrpl42, Mrpl45, Mrps23, Mrps25, Mrps31, Mrps35, Msl2, Msmo1, Myadm,
Myl3, Naxe, Ndrg4, Ndufa3, Ndufb10, Ndufb7, Ndufb8, Nexn, Nrep, Nsa2, Ntmt1, Obscn, Oxr1, Pacc1, Pacsin2, Pccb, Pde4b, Pdgfa, Pdia3, Pdlim3, Pdp1, Pgam1, Pgap6, Phlda1, Phldb1,
Pkdcc, Pklr, Pla2g5, Plpp3, Plpp7, Plxnb1, Ppa1, Ppargc1a, Prap1, Prph, Psma4, Psmb3, Psmb7, Psmd2, Psmd4, Psme1, Qki, Raly, Rangrf, Rbbp7, Rbis, Rbpms2, Retsat, Rnpep, Rpl12,
Rpl23, Rpl32, Rpl6, Rps10, Rps11, Rps17, Rps19, Rps6, Rrp7a, Rsl1d1, Samm50, Sar1b, Schip1, Scn7a, Scp2, Sdcbp, Sdhb, Sert1, Sfpq, Sgcb, Skic8, Slc35f5, Slc38a2, Slc4a1ap, Slco2b1,
Sln, Smad5, Snrnp200, Son, Sparc, Sparcl1, Src, Stk10, Stt3b, Suclg1, Tbca, Tcf4, Tfrc, Timm10, Tln1, Tmem11, Tmem14c, Tmem38a, Tmem41a, Tmem50a, Tmpo, Tnni3, Tpd52l1, Tpm1, Trak1,
Trak2, Trappc2l, Tsc22d4, Tuba1b, Tubb4b, Txlnb, Txn1, Uba2, Ubr7, Ugp2, Uqcrh, Use1, Vdac2, Vdac3, Vegfa, Wbp2, Wdr1, Wdr13, Ywhah, Zbtb7a, Zfp36

Gene set: Tamoxifen-64 mg/kg in Corn Oil-Rat-Heart-3d
